Silenced gene: TECPR1
Species: Homo sapiens
Database: CM4AI KOLF21J CRISPRi Gene Perturbation Atlas, Harmonizome

Up-regulated genes (205):
MOV10L1, LYPD1, SLC39A12, CYTH4, OVCH2, SLC9C1, PCDHGA4, FNDC9, ROBO4, CSAG3, DEPP1, GRAP, RAB6C, CLIC4, KRT80, ERMN, IFITM10, RRAGD, HMX1, ANKZF1, CCN6, AMDHD1, MLC1, GH1, RNF220,
GLUD2, NRROS, PRPH, ASPDH, FBXO40, PCARE, BMP3, NACA2, TOPAZ1, ANKRD2, UGGT2, LILRB1, GLOD5, CCBE1, EXTL2, GTF2F2, P2RY1, DEFB136, SH3TC2, PET100, HMX3, MBD3L3, SOWAHB, HOXA5, SLC25A41,
LRRC25, SLC35G5, OR56B2, EDN3, SLC9C2, SULT6B1, LOC124904542, FAM151A, PENK, ARRDC5, CCDC13, ANKRA2, SLC39A5, FAM167A, APOC4, CFAP97D2, TEX13D, RABAC1, WDR76, GIMAP2, FOXG1, CCDC27, MYL10, STPG2, URM1,
MMP12, ZNF878, CFI, PNMA6F, OR9K2, CTSE, HEPN1, ST6GAL1, MMP10, PCDHA1, LRRC74A, SLC39A2, ADGB, DAW1, HMGCLL1, RBPJL, ACKR3, TTC16, CYSLTR1, ZNF740, MAP1LC3C, PPEF2, KHDC1L, TRIM31, SNX8,
RSPO1, GALNT15, BCL7C, MOS, GSTT2B, RAB38, C17orf113, COMP, ZSCAN5B, OR51B2, UNC13A, PNPLA5, PTH, CRYBB2, PLA1A, C18orf63, PRICKLE4, MYADML2, GLCE, SYBU, TNFRSF14, SERTM2, PCDHGB5, FGD4, KLK5,
HNF4A, CTNNB1, NANOS3, ANKRD33, CCR8, DDX4, ATXN7L1, ZNF726, DDX53, HSF4, WDR70, PBXIP1, ARMS2, POLR3GL, C7orf33, PLXNB3, GPR26, APOBEC3F, FOXR1, NKX6-3, SEL1L2, AGAP2, GLRX3, MAB21L4, TBC1D12,
GABRA4, MS4A15, OR8B2, PCDHA3, LRRC71, NAA11, CLRN2, NPIPB8, ARID3C, H3-5, APOC2, PPP1R3D, ITSN2, ACTR3C, ATXN3, CHRNB4, ETNPPL, SPINT3, HIGD1C, TMEM221, GPR150, GBP6, CXCR2, FCGR2B, AWAT1,
SDAD1, IL22RA1, ZNF442, ZNF324B, NKD1, C20orf202, VAV1, SPMIP10, ACY3, RSPO3, NOTUM, MMP17, SEC13, STRADA, GIP, REN, TRPM8, TBC1D28, PROP1, OR1B1, CBLN3, PROX2, PADI6, OIT3, C6,
DTD1, CAPSL, RPA4, RAC3, HHLA2
